Organism: Homo sapiens
Source: Enrichr library L1000 Kinase and GPCR Perturbations
Set type: genes differentially expressed after knockdown, knockout, mutation or overexpression of the named gene
Resource: https://clue.io/

Up-regulated or higher (300):
RRP7A, TAF7L, B3GAT3, COPS2, RPS10, COA3, PHEX, LPAL2, GOSR1, DET1, CRY2, STX7, MVB12B, KCNA4, ZNF696, ACTR5, NBR2, PKLR, NDUFS7, HOXD10, MAGI2, ULK2, ABHD8, FAM182B, NEU2,
TNFRSF25, NFE2, ZNF207, RIOK2, APOBEC1, ZNF839, ARL8B, CBFA2T3, CACNA1E, GRIA1, VPS33B, FN3K, SNRNP35, SEC31B, AP3B1, TBCD, COLEC12, PPIP5K1, PLSCR2, PSTPIP1, SUGP1, CNPY3, RPS24, MYC, SPEF1,
DACH1, MRPL46, C22orf31, LRRC37BP1, CYP2F1, ZEB1, CENPB, SYF2, MGAT5, SOHLH2, VAV2, KCNC3, CUEDC1, PAK6, TAS2R16, TCTN3, ZFTRAF1, MYH14, WRAP73, GPATCH1, ZBTB40, GART, RUNX1, ANKMY1, ADCY9,
LILRA2, FAM215A, IVD, MAX, CBY1, EIF3A, CARD10, UBXN6, ZNF75D, RHOH, EDRF1, TNNI3K, AIMP1, LOXL3, RREB1, CCDC181, SPATA2L, GDI2, HPS6, ARHGDIA, DHX8, CD244, PROSER1, TAX1BP1, FYCO1,
DHRS12, KCNA10, ZNF573, EXOG, ZC3H14, TOPORS, LHCGR, HYDIN, ZNRF4, CCDC59, PTGES2, KCNQ3, HDC, RRAGC, AXIN1, PTMS, SATB1, JHY, MST1L, PPP4R4, BICD2, TTLL5, KLHL12, MAP1A, TCEAL4,
MTG1, MFAP5, RAPSN, DHODH, MBNL3, TTLL1, RRH, MYLK3, TNFRSF8, RPL23AP53, TMCO6, SARS2, ASMTL-AS1, ME2, MASP2, SLC2A4, BTF3, TBL3, PYROXD1, BCORL1, MEX3C, FGF22, ECE1, LZTS3, FZR1,
MRM1, FAM120C, RPL3L, ULK4, LOC100129648, SYNM, PTCD1, ZNF217, CDK13, GIT2, NDE1, GAD2, TUBGCP2, OR2S2, MED28, RNASEH2B, ZSWIM1, KLHDC10, SOX10, APEX1, KBTBD11, RFC1, NLGN1, CAMK1D, EHD4,
DCXR, EEF1AKMT2, ANAPC2, TBC1D9B, UFSP2, CUL7, RXFP3, EBLN2, UTP3, MAPK4, WDCP, MTF1, NOX3, CYP2B6, ALDH6A1, ATP4A, AFF3, UBE3A, MUC7, RUNX2, MLST8, LOC157627, DCAKD, DCAF4, WDR12,
PARD3, GNA11, RPS23, RPL32, CCT8L2, CHMP1B, LRIG2, BTG4, VIPR1, ANKS1B, BRF1, ASTN1, DNAJC15, MKLN1, CDH4, TAF12, CCDC106, B9D2, PLA2G10, DNAJC4, PGLYRP4, ZKSCAN5, MRM3, HSPA4L, SNX5,
SHH, PPARG, SEC14L3, DDX42, WRAP53, EEF1G, PFKFB4, SSTR1, CDON, XCR1, VPS13D, TOB2, NPRL3, TF, RGS12, TPSAB1, THAP1, IL33R, ZDHHC17, ASMT, MCCC2, IBTK, NFYA, LRP1B, RWDD1,
INTS9, HUWE1, DROSHA, CBLIF, PEX7, FBXL15, VPS50, SCAP, TTLL4, RPL12, BLTP3B, ADNP2, CHD7, CHRNA1, LZTS1, ENGASE, TOMM20, OXLD1, MAPK7, MYO9B, RASGRP2, USO1, GTF3C5, KIF25, IFNA14,
FKBP1A, PAK4, RPS15, MZT2A, B9D1, KDM4A, ESRRA, ETV3, PEF1, F7, COQ4, KRT33A, CNNM2, UPF1, IL21, LTC4S, GPT, ACR, POU3F3, ACSL4, ZNF493, DAZAP2, RIBC2, PREX2, MRNIP

Down-regulated or lower (300):
ACADVL, ACBD3, ACRV1, ADGRE2, ADGRG6, AKT3, ALDH1A1, ALKBH4, ALOX12P2, ANK1, APPBP2, ARAP1, ASF1B, ASPM, ATP6V1C1, AVP, BAZ2A, BCL7B, BCOR, BMPR1B, C1QB, C1QBP, C8ORF60, CALCB, CAMTA2,
CARD9, CCDC85B, CCNB1, CCND3, CCT5, CDC42EP4, CDK2AP1, CEBPA, CEMIP, CENPA, CENPN, CEP68, CEPT1, CHMP1A, CLASP1, CLTB, CMPK1, COG2, COX10, COX8A, CRTAP, CTSL, CUL3, CUZD1, CYCS,
CYLC1, CYP1A2, CYP3A4, CYTH4, DAAM1, DAPP1, DCTN5, DDX19A, DDX47, DENND3, DGCR5, DISC1, DLK1, DNM1, DNM2, DPH2, DR1, DSCC1, DSTYK, DUT, DVL2, DVL3, EFCAB14, ELOVL1, EMC3,
EPB41L5, ERVMER34-1, ESPL1, ESRP2, ETAA1, FAM131A, FAM149B1, FAM168A, FAM186A, FBXW12, FGF23, FNDC8, FOXE1, FOXI1, FOXN3-AS2, FRS2, GATAD1, GDF11, GDF15, GNG4, GOLGA2P5, GPR25, GPR3, GRK6, GSTM2,
GTF2H5, GTSE1, H1-1, H2AP, HACD3, HERC3, HHIPL2, HLA-A, HLA-B, HLA-C, HLA-E, HMGB1, HSPA12A, HTR3B, HTR7P1, IDH3B, IL11, IPO9, IQCB1, IQSEC3, ITGB5, JAK2, JUN, KCNC2, KCNH2,
KCNJ10, KCNJ9, KEL, KIF22, KIR3DL1, KIT, KLF12, KLF17P1, KLHL7, KLRD1, KLRK1, KMO, KMT2D, KPTN, KRT37, LDB1, LHX3, LIMS1, LOC100128640, LRP10, LRRFIP2, LYN, MAGEH1, MAN1A2, MAP2K4,
MAP6D1, MBD2, MED31, MELTF, MEPE, MGAT4C, MINDY2, MINK1, MLPH, MOXD1, MPL, MPP3, MR1, MRC2, MRPL49, MTNR1B, MTUS1, MYO1B, NCAPD2, NCAPD3, NCOR1, NDUFAF5, NEK2, NGF, NHLH1,
NKX6-1, NOL6, NOX5, NPEPPS, NR1H3, NR2F1, NRXN3, NSUN7, NUP188, OCLM, OGFR, OR1F2P, OR2H2, OR7E24, OSBPL10, P2RX5, P2RX7, PACC1, PDE8B, PDZK1IP1, PEX5L, PFN1, PGRMC1, PGS1, PHB2,
PHF1, PHKG2, PIDD1, PIK3C2B, PIK3R3, PITPNA, PKD1P1, PLXNB3, PNLIP, POLR2K, POLR3F, PPP5C, PRR14L, PSMB8, PSMD2, PSME3, PTMA, PXN, QPCTL, RAP2B, RASL11B, RASSF7, RECK, REEP5, RFC2,
RFPL2, RND3, RNF39, RNH1, ROM1, RPN1, RRBP1, RUSC2, S100A6, SBNO2, SCUBE3, SENP5, SH3TC2, SIN3B, SLC11A1, SLC14A2, SLC1A5, SLC26A10P, SLC35B1, SLC35F6, SLC4A1AP, SLC6A2, SLIT3, SMG7, SMPD1,
SNRPD3, SREBF2, SRSF4, SSH3, STUB1, STX11, SUPT7L, SV2A, SYNC, TCP11, TECPR2, TEDAR, THUMPD2, TIMCC, TIMELESS, TIMM10B, TIMP1, TM9SF3, TMCO1, TMED9, TMEM214, TMEM50A, TNFRSF11B, TNPO2, TNR,
TOP3A, TREH, TSR2, TTLL3, TUBA1A, TUBD1, TUT7, TVP23B, UBFD1, UCHL3, USP24, VAMP4, VEZT, VPS54, WAPL, YTHDC2, ZBP1, ZNF480, ZNF484, ZNF586, ZNF646, ZNF79, ZSWIM8, ZWINT, ZZEF1

Gene list: MAST4 knockdown 96h A375
